LARP7
Homo sapiens, Harmonizome dataset CM4AI KOLF21J CRISPRi Gene Perturbation Atlas

La ribonucleoprotein domain family, member 7. This gene encodes a protein which is found in the 7SK snRNP (small nuclear ribonucleoprotein). This snRNP complex inhibits a cyclin-dependent kinase, positive transcription elongation factor b, which is required for paused RNA polymerase II at a promoter to begin transcription elongation. A pseudogene of this gene is located on chromosome 3. Alternative splicing results in multiple transcript variants. [provided by RefSeq, May 2012] (NCBI Entrez Gene Database, 51574)

Set type: gene perturbation
Association: gene-gene perturbation associations by differential expression of gene A following perturbation of gene B
Measurement: gene expression by RNA-seq

Increased expression (283):
NACAD, PARK7, MFNG, DYNLL1, KLK5, ZPLD1, GSTM2, TNMD, CYP2C8, RPGRIP1, PRSS33, LRG1, GZMM, KDELR1, HSF5, SLA2, ERICH6, GHDC, LGALS7B, CES3, PIH1D2, AQP3, TSLP, NTRK2, DKKL1,
SIM1, GABRA1, FKBP2, UBE2C, LIPT2-AS1, TYR, KCNIP3, GPAT2, TMEM221, DGKG, RBM24, DNAI7, LMO2, KRTCAP3, AADAT, HESX1, COA4, RNASE4, ERG28, LCN10, ZMAT4, OR2A7, BLMH, BTN3A3, PTTG1,
B3GALT2, COL19A1, SLC22A16, CPED1, COPZ2, DLL4, PLEKHG7, ISCA2, GNG10, GPR101, MAD1L1, CRX, FAM3D, FAM167A, PNMA5, TBX15, PDZD9, SLC5A11, HADHB, KCNJ4, PAX9, SLC16A8, PLCH2, LRRC10B, TAL2,
THRSP, PGBDF, AJUBA, NPM1, CELF6, ANKRD22, ADRB2, ZFP57, RAX, ABCG4, TNNI1, HGF, TMEM151A, FLI1, ZC3H11C, ALDOB, FLAD1, TUBGCP6, PNLIPRP3, SPI1, SUMO3, SLC2A9, TFF2, ASB9, OR52E4,
SPATA25, SPATA22, LY6E, ARSL, CFAP65, ALPG, SPMAP2, TEX50, FAM240A, H3C14, H3C3, IHO1, PCARE, SPATA46, CFAP119, DNAAF8, LOC122539214, TMEM131L, CCN3, MAGI1, MAP6D1, GPATCH8, SCRT1, PEPD, AXDND1,
DAO, VSX2, TNFRSF19, MIA, CLDN2, PCDHB11, PTPRQ, CCIN, PCDHA1, TLR3, UBXN4, TFEB, ABCA9, GATA4, PRDM7, DYNAP, LTB, PCDHGC4, GINS2, TACR2, ZIK1, RASAL3, MYOT, SEMA3G, FANCF,
ACTL10, HBZ, SHOX2, TEX19, ALKBH7, HRCT1, P2RX3, PDZRN4, KIAA1210, SFRP4, TTC13, CDRT15L2, ASTL, SPATA9, PRR35, CTXN2, BCO1, LMOD2, HCLS1, OPRK1, C18orf63, GRB10, CXCR4, FIS1, KLHL41,
TBC1D10C, ADAM8, CLEC4C, CLEC4D, FIBIN, KIF3C, PREP, ZYG11B, CFAP61, TRHR, ESPNL, CDC42EP4, LAMB3, ADAM12, CNR1, WNT4, SMPD1, DRC1, ADRA2A, FCER1G, TAGLN, PTPN18, UPK1A, KCNA2, EFCAB12,
TUBA1C, ANKRD53, EIF5AL1, ACSBG2, PRPH2, LYN, ANO10, INSM1, TAGAP, CTSS, LHX3, CLEC4A, LYPD5, MYLK2, CALM2, SULT6B1, ACADL, KAT2A, KIF12, PPP6R3, DNAH9, CPOX, PPP1R3E, AMDHD1, LPO,
SDSL, C10orf90, CCDC166, RBP4, OR5A1, GRM1, ZFP82, SPPL2C, CRYAA, CHRNB4, FAM181B, GAD1, PRDM16, ZNF804B, NPB, PRSS22, GPR78, DHRSX, SLC28A1, TRPM2, EXOSC2, MECR, TP53AIP1, BATF2, ALAS2,
C3orf49, SLFN12L, HS3ST6, TBPL2, GPR50, ACOXL, C5AR1, JPH2, CSF2RA, CYP2J2, RERGL, HECW1, DEFB134, DLG3, GNA15, MYF6, FNDC8, LST1, KPNA7, NPTXR, PLEKHO1, ODAD3, KCMF1, PDCD2, DCTPP1,
ITPRIP, VPS35, ANXA2, CCT2, MAML2, ZNF561, TRAF7, WDFY3

Decreased expression (134):
HERC6 HPS6 GDPD2 SETD5 DENND2D VWA2 TEX22 PTPN14 LENG9 LARP7 MVK MED6 TMEM198 ZNF180 CIITA ARV1 PARP9 MAP9 MLEC NINJ2 OR2B6 RPUSD2 ARSA ZFX GRM6
ST8SIA4 CENPL LOC105378220 FBXL15 ZNF155 LRRC66 PRSS36 SH3RF3 SPAG16 ZNF99 CMKLR1 DOK3 ARMC2 EEF2KMT C16orf96 CC2D1B PRRC2B NIBAN3 H2AC13 TMEM121B CLTRN SMTNL2 PARVG PCDHA4 POMC
DMP1 CRLF2 BBS5 FAR1 TLR5 OAF MTFR1L GLIPR1L1 KIFAP3 CIMAP1D MED4 NFRKB EGR2 ITGAL CFAP44 TSPAN31 TSLIG2 USO1 LRRC19 LIMS2 CSPG5 CMTM1 PCDHGB6 HS3ST2 ATP2C1
MCAM DDHD2 HS3ST1 NGFR AEBP2 OPA1 TYMP PSTPIP1 CYFIP2 SGK2 OTX1 XRCC6 VPREB3 ZBTB7C PTPN11 ZNF391 TMEM88 NOS3 TICAM2 NUP133 TMEM45B KCTD19 MSANTD1 ANPEP MARK2
TUBA8 STX18 RNF40 CDCA2 RNF157 PRPF18 CXXC1 GLRX2 CUL7 MTRF1L LDLRAD2 HYPK PEX11A GABRA2 TAF2 RHBDL1 SLC26A7 ZNF487 TSHR EMC7 CATSPERD TMEM234 TEX11 MOK FGF20
ZDHHC11B SUPT5H MID2 VTI1A MYLIP H1-2 ZMAT1 SMIM10L1 S1PR3
